Gene list: BRD-K39548949
Species: Homo sapiens
Database: Harmonizome dataset LINCS L1000 CMAP Chemical Perturbation Consensus Signatures
Set type: small molecule perturbation
Association: gene-small molecule associations by differential expression of gene following small molecule perturbation
Measurement: gene expression by L1000 assay

Increased expression (117):
- CDC42 (cell division cycle 42)
- MOG (myelin oligodendrocyte glycoprotein)
- DDX4 (DEAD-box helicase 4)
- ZNF749 (zinc finger protein 749)
- TRMT44 (tRNA methyltransferase 44 homolog)
- OAZ3 (ornithine decarboxylase antizyme 3)
- SPACA1 (sperm acrosome associated 1)
- GUCA1A (guanylate cyclase activator 1A)
- PAPOLB (poly(A) polymerase beta)
- BMP15 (bone morphogenetic protein 15)
- ITGB6 (integrin subunit beta 6)
- CDR1 (cerebellar degeneration related 1)
- UBQLN3 (ubiquilin 3)
- PAEP (progestagen associated endometrial protein)
- CDY1 (chromodomain Y-linked 1)
- CHIT1 (chitinase 1)
- RAVER2 (ribonucleoprotein, PTB binding 2)
- NR1H3 (nuclear receptor subfamily 1 group H member 3)
- CYLC2 (cylicin 2)
- H2BC15 (H2B clustered histone 15)
- RS1 (retinoschisin 1)
- CCDC33 (coiled-coil domain containing 33)
- ADO (2-aminoethanethiol dioxygenase)
- PMS2P4 (PMS1 homolog 2, mismatch repair system component pseudogene 4)
- MAPK13 (mitogen-activated protein kinase 13)
- GPRC5C (G protein-coupled receptor class C group 5 member C)
- MOBP (myelin associated oligodendrocyte basic protein)
- ATP11A (ATPase phospholipid transporting 11A)
- ACSBG2 (acyl-CoA synthetase bubblegum family member 2)
- TMC7 (transmembrane channel like 7)
- OR2B6 (olfactory receptor family 2 subfamily B member 6)
- TRPM1 (transient receptor potential cation channel subfamily M member 1)
- MYO7B (myosin VIIB)
- IL10 (interleukin 10)
- BRCA2 (BRCA2 DNA repair associated)
- FAM13C (family with sequence similarity 13 member C)
- PLSCR2 (phospholipid scramblase 2)
- BRDT (bromodomain testis associated)
- HNRNPA3P1 (heterogeneous nuclear ribonucleoprotein A3 pseudogene 1)
- LGALS13 (galectin 13)
- ADAM29 (ADAM metallopeptidase domain 29)
- TACR1 (tachykinin receptor 1)
- TCP10L (t-complex 10 like)
- SPATA31F2P (SPATA31 subfamily F member 2, pseudogene)
- RPS11 (ribosomal protein S11)
- IFNA8 (interferon alpha 8)
- ZNF81 (zinc finger protein 81)
- ZNF214 (zinc finger protein 214)
- EXOC6B (exocyst complex component 6B)
- SLC25A31 (solute carrier family 25 member 31)
- OR7A10 (olfactory receptor family 7 subfamily A member 10)
- KRT84 (keratin 84)
- GGT1 (gamma-glutamyltransferase 1)
- DUSP3 (dual specificity phosphatase 3)
- GARNL3 (GTPase activating Rap/RanGAP domain like 3)
- COL19A1 (collagen type XIX alpha 1 chain)
- ACOXL (acyl-CoA oxidase like)
- CDH9 (cadherin 9)
- ATP8A2 (ATPase phospholipid transporting 8A2)
- COQ8B (coenzyme Q8B)
- BCAS1 (brain enriched myelin associated protein 1)
- CATSPERB (catsper channel auxiliary subunit beta)
- ACP2 (acid phosphatase 2, lysosomal)
- CRISP2 (cysteine rich secretory protein 2)
- JHY (junctional cadherin complex regulator)
- MSH4 (mutS homolog 4)
- NOX3 (NADPH oxidase 3)
- MTMR7 (myotubularin related protein 7)
- MTNR1A (melatonin receptor 1A)
- GTPBP10 (GTP binding protein 10)
- FN1 (fibronectin 1)
- PRSS21 (serine protease 21)
- SNHG3 (small nucleolar RNA host gene 3)
- LPAR4 (lysophosphatidic acid receptor 4)
- DAZL (deleted in azoospermia like)
- SLAMF8 (SLAM family member 8)
- G6PC3 (glucose-6-phosphatase catalytic subunit 3)
- ANOS1 (anosmin 1)
- TCIM (transcriptional and immune response regulator)
- ZNF780B (zinc finger protein 780B)
- PRKAA2 (protein kinase AMP-activated catalytic subunit alpha 2)
- TFB1M (transcription factor B1, mitochondrial)
- RHOBTB1 (Rho related BTB domain containing 1)
- BTC (betacellulin)
- FEZF2 (FEZ family zinc finger 2)
- GNAI1 (G protein subunit alpha i1)
- EMC1 (ER membrane protein complex subunit 1)
- RAB33A (RAB33A, member RAS oncogene family)
- KNL1 (kinetochore scaffold 1)
- CCDC198 (coiled-coil domain containing 198)
- TMEM187 (transmembrane protein 187)
- NAT10 (N-acetyltransferase 10)
- PDCD1LG2 (programmed cell death 1 ligand 2)
- LINC01587 (long independently transcribed non-coding RNA 1587)
- SYCP1 (synaptonemal complex protein 1)
- CNDP2 (carnosine dipeptidase 2)
- CHMP4A (charged multivesicular body protein 4A)
- TNNI3K (TNNI3 interacting kinase)
- HPN (hepsin)
- ADAM3A (ADAM metallopeptidase domain 3A (pseudogene))
- RNF17 (ring finger protein 17)
- RAD21L1 (RAD21 cohesin complex component like 1)
- ZNF132 (zinc finger protein 132)
- DCSTAMP (dendrocyte expressed seven transmembrane protein)
- MTUS2 (microtubule associated scaffold protein 2)
- MAPT (microtubule associated protein tau)
- TSPAN2 (tetraspanin 2)
- PCDH11X (protocadherin 11 X-linked)
- SLCO4C1 (solute carrier organic anion transporter family member 4C1)
- ULK4 (unc-51 like kinase 4)
- OR2H2 (olfactory receptor family 2 subfamily H member 2)
- FGG (fibrinogen gamma chain)
- ZBTB3 (zinc finger and BTB domain containing 3)
- BST2 (bone marrow stromal cell antigen 2)
- RSPH14 (radial spoke head 14 homolog)
- DUSP13B (dual specificity phosphatase 13B)
- ACOX3 (acyl-CoA oxidase 3, pristanoyl)

Decreased expression (52):
PLCB3, ENOSF1, ID4, PSMD4, EIF4G1, THAP11, CEBPE, CLDN15, B4GALT6, CRYBG2, CCNB1, PYGM, RAB11FIP2, LINC01260, CCDC85C, KLHL1, NFATC3, RHBG, ATP1A2, KLK13, SPOP, MXD1, USP18, CNOT6, PDZRN3,
ATP2A3, KRCC1, PSIP1, VWA7, H3-3B, ZIC1, SH2D3C, REV3L, SPG11, WDR59, HLA-F, ACAD10, CYP4F2, SIRT7, APOA4, TNNC2, SPANXD, ARHGAP21, GPA33, ARHGEF9, YY1, TBCE, CYTH3, RHCG, CCNP,
TEX10, RIN3
